# CPC014 HCC515 6H-gr-231-10.0

Organism: Homo sapiens
Source: Enrichr library LINCS L1000 Chem Pert
Set type: genes differentially expressed after treatment with a drug or compound
Resource: https://clue.io/

Up-regulated or higher (72):
ABCD3, ADGRG1, AGL, AK2, ALDH1A3, ALDH3B1, AOX1, ARFIP1, ATF7IP, BRAP, BTBD2, C11orf71, CACTIN, CCDC59, CLN5, CNOT3, CNOT8, CYP1A2, CYTH1, DNAH9, DNMT1, DPM2, DUSP6, EPHA3, EPS15,
EXO5, G6PC2, GNG5, HNF4A, HNRNPF, IFI44L, IFT81, INF2, ING1, KCNMA1, KCNQ2, KPNB1, LAP3, LARP1, LGI1, LIG3, LINC00115, MAPKBP1, MOG, NPHP4, NUDT7, OR10J1, PCM1, PDGFA, PMVK,
PPIL2, PRCP, PROM1, PTPRF, RAB5A, RAP2A, RASGRF1, RASGRP2, SFRP1, SHTN1, SMYD3, TBC1D1, TCF12, TMEM109, TRIM13, ZMIZ1, ZNF148, ZNF329, ZNF821, ZNF83, ZNF862, ZNF91

Down-regulated or lower (46):
ABCA5, ABCA6, ADK, ARMH3, ARPC2, ATP5F1D, ATP6V0E1, ATRX, ATXN7L1, BABAM2, BRD3OS, CCDC25, CCDC40, CCND2, CD82, CHRNG, CLOCK, CRHR1, CTTN, CYLD, DNAI2, DSP, EHD1, ELK4, GNAT1,
GNPDA1, GPC4, GRN, HADHA, HDC, IPO9, ITGBL1, KIF22, LHX1, LSM14A, MARS1, MELK, MTHFD2, NPR2, NRF1, PPIC, PTBP2, REX1BD, SEC63, SLC27A3, TPI1
